Skeletal Muscle Prmt7 Knockout GSE75993 1
Mus musculus, Enrichr library RNAseq Automatic GEO Signatures Mouse

Study: GSE75993
Set type: genes differentially expressed between conditions of a GEO RNA-seq study

Up-regulated or higher (250):
Hnrnpa1, Stk39, Arfip1, Prpf38b, Mpv17l, Bard1, Luc7l, Jph4, Tekt2, Hopx, Maged2, Cpne2, Cdkn3, Fbxl13, Tmsb10, Map4k4, Il13ra1, Npdc1, Aif1l, Reep4, Rrm2, Rcor2, Gm15542, Cdr2l, Mfap2,
Capn6, Dnaja1, Diaph3, Hsd11b2, Peg10, Cdca4, Nusap1, Marcksl1, Kif20b, Clcn5, Mcm10, Kntc1, Sirpb1b, Armcx2, Smc2, Stk36, Mmp12, Ap1s1, Ckap4, Qsox1, Hfe, Ccl2, Chrng, Adam11, Foxm1,
Trpm5, Gpx8, Slc22a17, Espnl, Crtap, GM9747, Fbxl19, Hmgn3, Bfsp2, Apln, AW551984, Col16a1, Twf1, Nlgn2, Pak3, Gpr50, Knl1, Rec8, Dtl, Oip5, Kif18b, Morc4, Nell1, Vash2, Cd276,
Tcf19, Myog, Lcat, Lhfpl2, Rpl19-ps11, Neil3, Sh3bgrl3, Col27a1, Cercam, Pbk, Abracl, Syde1, Espl1, Tedc1, Zfp992, Kif14, Manea, Prepl, Bcat1, Tnni3, Tra2b, Zdhhc2, Rbm5, Prc1, Pcyt1b,
Disp1, Nasp, Anln, Top2a, Ccnl1, Pnma8b, Arf4, Ptprz1, Farp1, Fkbp10, Zfta, Serp1, Gtse1, Crb2, Sdk2, Ddc, Azin1, Ccnb2, E2f2, Rundc3b, Ccn2, Spc25, Mcm3, Fam169b, Uhrf1,
Fignl1, Pask, Rcn1, Epyc, Fap, S100a10, Tmem263, Cacnb3, Gm6871, BC034090, Wdr90, Cks1b, Tubb5, Tspyl3, Smc4, Rad54l, Enkur, Pclaf, Exoc3l4, Rbm3, Tppp3, Map1b, Tmem254, Trim59, Alg5,
Ccar1, Ikzf4, Atp6v0e, Ampd2, Ccdc8, RP23-74O12.8, Flvcr1, Sgo2a, D630045J12Rik, Dbf4, Slc4a3, Srsf1, Ap1g2, Rab27b, Cemip, Scml2, Aldh1a2, E2f1, Resf1, Slc2a4rg-ps, Cdk2, Col1a1, Gins2, Adamts20, Ifrd1,
Nrm, Plagl1, Dlgap5, Pts, Matn2, Cenpe, Kdelr2, Mob3c, Stil, Hycc1, Kif2c, Ift27, Vasp, Tyms, Rnf26, Tmem121, Ptprf, Lrr1, Kpna2, Chsy1, Ncapg2, Ndc80, Trip13, Fras1, Cdk1,
Prr5, Rbmx, C1qtnf3, Postn, Arfip2, Stmn1, Prdx4, Sorcs2, Rps12l1, Gas2l3, Chtf8, Pyroxd2, Sec61a1, Dlg4, Mt3, Aldh18a1, S100a11, Prr11, Prelid1, Eno1, Chrne, Ttyh2, Bub1, Ccna2, Dap,
Gm20605, Bub1b, C1qtnf6, Myl12b, Rcc2, Mybl2, BC037034, Incenp, Mdk, Tpcn2, Psg19, Nes, Sgo1, Cenpm, Arsi, Arpc5, Ncf4, Adgra2, Pi4k2b, Haspin, Faap20, Aspn, Mki67, H1f10, Tmem119

Down-regulated or lower (250):
Kyat1 Crlf1 Foxo4 Emc9 Mcee Ubxn2a Kdm6a Il15 Tmco6 Pkdrej Adarb1 Syt3 Ddx19b Taco1 Dnajb2 Gm4609 Ppip5k1 1700025G04Rik Tango2 Ppp3cc Kcna7 Pcmtd2 Fam220a Klhl21 Prpf4
Lrrc2 Xirp2 Myom1 Nrde2 Bag3 Klf12 Nmrk2 Slc38a11 Alpl Atp2b3 1700113H08Rik Cyb5d2 Timp4 Gm5210 Eif1ad Capn3 Ubr2 Plec Mtrr Ccdc9b Anxa11 Dnajc27 Mfn2 Ston2 Narf
Shld2 Tmem143 Dusp23 Slc2a4 Sdr39u1 Ppp1r12b Fzd9 Rps6ka2 Pdpr Prmt7 Crat Sorl1 Cmya5 Tom1 Scrn2 Oma1 Mllt3 Ldhb Sord Neurl1a Kif21a Rilpl1 Gatd3a Acad12 Phyh
Ccdc85c Tacc2 Amacr Clpb Lrch4 Abcb1a Cox5b-ps Dennd4b Taf9 Timm29 L2hgdh Prkaa2 Rcsd1 Pitpnc1 Mtmr1 Hk2 Slc40a1 Dym Txnip Map2k6 Mgst3 Fdft1 Klhl38 Cdnf Clec16a
Gatc 4921513D11RIK Smyd1 Mlycd Unc45b Cyb5b P2ry1 Marchf4 Tlcd4 Grb14 Btbd6 Smtnl2 Inpp5a Clasp2 Ints10 Myl3 Atxn1 Dnajc28 Slc8a3 Gm14633 Myh11 Rassf9 Ppp1ccb Nnt Prkcq
Klc2 Mxi1 Bdh1 Zng1 Pdk2 Prob1 Ppp6r2 Pnmt Wdr44 Zfp750 Ints1 Hs3st5 Pde4a Dmac2l Pttg1 Idh2 Gfm2 Ilrun Rbfa Fbxl17 Trim16 Fbxo31 Rpl7a-ps11 RP23-389K5.5 Slc2a12
Rorc 3425401B19Rik Asb11 Snph Gm8226 Ptpn3 Nudt6 Mlxip Art5 Plekhb2 Dcph1 Hecw2 Cpt1b Cpox Slc60a2a Cox15 Ptp4a3 Rcan2 Pex6 Castor2 Apba3 Atg13 Skint3 Tpbgl Cux1
Tango6 Bcl2l13 Tcap Coro6 Tom1l2 Ttc7b Coa7 Ddo Lpin1 Pde4d Myh2 Tmem177 Mapt Etl4 Ahsa1 Lmod2 Ipo13 Slc20a2 Gm13835 Alas1 Prune1 Gfm1 Lonp1 Htra2 Rnf114
Gm12537 Suox Chrna9 Gm11517 Hr Prkar2a Asb2 Ogdh Mipep Sobp Ccl21f Nr3c2 Nampt D830039M14Rik Camk2g Flt1 Gm3362 Ank Dars2 Cdk5rap1 Oxsm Tab2 Kif1c Fn3k 9330159F19Rik
Pfkm Ppp2r5b Afg3l1 Gm13453 Rhou Pgcka1 Chrna10 Ldhd Trim72 Ank2 Foxj2 Casz1 Samd8 Gys1 Adss1 Adsl Ubl7 Tufm Spg7 Lrrc24 Ndst1 Rrm2b Tmem94 Bckdha Twnk
